Organism: Homo sapiens
Source: Enrichr library LINCS L1000 Chem Pert
Set type: genes differentially expressed after treatment with a drug or compound
Resource: https://clue.io/

Up-regulated or higher (47):
- INVS (inversin)
- RASGRF1 (Ras protein specific guanine nucleotide releasing factor 1)
- CD8B (CD8 subunit beta)
- PIGH (phosphatidylinositol glycan anchor biosynthesis class H)
- AGO2 (argonaute RISC catalytic component 2)
- IPO9 (importin 9)
- CD84 (CD84 molecule)
- TRAPPC6A (trafficking protein particle complex subunit 6A)
- FZD1 (frizzled class receptor 1)
- DIAPH2-AS1 (DIAPH2 antisense RNA 1)
- COPS8 (COP9 signalosome subunit 8)
- NOL3 (nucleolar protein 3)
- HEXA (hexosaminidase subunit alpha)
- CCL18 (C-C motif chemokine ligand 18)
- CCDC144A (coiled-coil domain containing 144A)
- ACSBG1 (acyl-CoA synthetase bubblegum family member 1)
- H2AC11 (H2A clustered histone 11)
- ASMT (acetylserotonin O-methyltransferase)
- GPR161 (G protein-coupled receptor 161)
- GSTZ1 (glutathione S-transferase zeta 1)
- RNF34 (ring finger protein 34)
- ZNF586 (zinc finger protein 586)
- KRT19P2 (keratin 19 pseudogene 2)
- ACP1 (acid phosphatase 1)
- EPS15 (epidermal growth factor receptor pathway substrate 15)
- BTD (biotinidase)
- CDC45 (cell division cycle 45)
- BCAT1 (branched chain amino acid transaminase 1)
- MOG (myelin oligodendrocyte glycoprotein)
- BTG3 (BTG anti-proliferation factor 3)
- PAFAH1B1 (platelet activating factor acetylhydrolase 1b regulatory subunit 1)
- NUP210 (nucleoporin 210)
- ADAM28 (ADAM metallopeptidase domain 28)
- APBA1 (amyloid beta precursor protein binding family A member 1)
- DBP (D-box binding PAR bZIP transcription factor)
- AMDHD2 (amidohydrolase domain containing 2)
- NPRL3 (NPR3 like, GATOR1 complex subunit)
- JPT2 (Jupiter microtubule associated homolog 2)
- ARID5B (AT-rich interaction domain 5B)
- LSM14A (LSM14A mRNA processing body assembly factor)
- ARID4B (AT-rich interaction domain 4B)
- P2RY13 (purinergic receptor P2Y13)
- ATP11B (ATPase phospholipid transporting 11B (putative))
- WASHC4 (WASH complex subunit 4)
- SORBS3 (sorbin and SH3 domain containing 3)
- EZH1 (enhancer of zeste 1 polycomb repressive complex 2 subunit)
- PLS1 (plastin 1)

Down-regulated or lower (45):
- ACOX1 (acyl-CoA oxidase 1)
- ACRV1 (acrosomal vesicle protein 1)
- ADSL (adenylosuccinate lyase)
- AKR1C1 (aldo-keto reductase family 1 member C1)
- AKT1 (AKT serine/threonine kinase 1)
- APMAP (adipocyte plasma membrane associated protein)
- APOC4 (apolipoprotein C4)
- APOOL (apolipoprotein O like)
- ATP5PF (ATP synthase peripheral stalk subunit F6)
- B4GALT7 (beta-1,4-galactosyltransferase 7)
- BBIP1 (BBSome interacting protein 1)
- BEX4 (brain expressed X-linked 4)
- CDC14B (cell division cycle 14B)
- CDKN2D (cyclin dependent kinase inhibitor 2D)
- CHMP6 (charged multivesicular body protein 6)
- CHRNA3 (cholinergic receptor nicotinic alpha 3 subunit)
- CLCA1 (chloride channel accessory 1)
- DLGAP1 (DLG associated protein 1)
- DRD3 (dopamine receptor D3)
- ENPP1 (ectonucleotide pyrophosphatase/phosphodiesterase 1)
- GM2A (ganglioside GM2 activator)
- GPX1 (glutathione peroxidase 1)
- GUF1 (GTP binding elongation factor GUF1)
- HCG4B (HLA complex group 4B)
- HGF (hepatocyte growth factor)
- HHLA1 (HHLA1 neighbor of OC90)
- HLA-DRA (major histocompatibility complex, class II, DR alpha)
- HTR3A (5-hydroxytryptamine receptor 3A)
- LHX1 (LIM homeobox 1)
- LILRB3 (leukocyte immunoglobulin like receptor B3)
- LPGAT1 (lysophosphatidylglycerol acyltransferase 1)
- PLEKHH3 (pleckstrin homology, MyTH4 and FERM domain containing H3)
- PPIA (peptidylprolyl isomerase A)
- PSMG1 (proteasome assembly chaperone 1)
- PTPRO (protein tyrosine phosphatase receptor type O)
- RBM6 (RNA binding motif protein 6)
- RGS10 (regulator of G protein signaling 10)
- RPAIN (RPA interacting protein)
- SHB (SH2 domain containing adaptor protein B)
- SKIC2 (SKI2 subunit of superkiller complex)
- SMNDC1 (survival motor neuron domain containing 1)
- SPTAN1 (spectrin alpha, non-erythrocytic 1)
- TMEM230 (transmembrane protein 230)
- UBE3B (ubiquitin protein ligase E3B)
- ZNF148 (zinc finger protein 148)

Set: CPC002 VCAP 6H-BRD-K80334323 (norethynodrel)-10.0
